Organism: Homo sapiens
Source: Harmonizome dataset LINCS L1000 CMAP Chemical Perturbation Consensus Signatures
Set type: small molecule perturbation
Association: gene-small molecule associations by differential expression of gene following small molecule perturbation
Measurement: gene expression by L1000 assay

Increased expression (155):
PROX1, LYRM1, CPS1, NDRG2, FZD10, DNAJC24, KRABD4, FAM149B1, DHODH, MTTP, NSG2, PARL, POGLUT2, FAM3A, CLEC3B, PTHLH, OPRPN, TSN, ETV1, CBX3, SOCS2, CFH, APOB, SLC25A11, PRPS2,
G0S2, ARHGAP45, MARCHF1, NCALD, HABP2, ABHD10, ZMYM1, EDC4, IGF2BP3, POLR2H, SEC24C, BMERB1, EIF2B5, FGGY, BABAM1, VPS72, MID1IP1, APEX2, GNG13, BCL3, VAMP4, CYP2C8, PYROXD1, C17orf75, UTP14A,
C5, RIMS1, PDSS2, VTN, TSPAN5, ZIC1, GRIK2, CTSF, KCNJ3, COLEC11, RALYL, GUSB, MAPK8IP3, PMCH, SYNM, EPPIN, NEK1, ADCY3, EN2, NUCKS1, RASIP1, ATPAF2, CXCL2, C9, SOCS3,
TWIST1, CFHR2, NIPSNAP3B, HCCS, AIP, ZNF785, REX1BD, NUP42, PFDN5, TMBIM4, NFIB, ERLIN1, CSTF2T, CST8, SLC6A1, APOC3, TRMT61B, SIX2, MAP3K7, ICOS, LRRC49, CLDN5, NSL1, BBS10, TFAP2A,
NELFB, ZBTB20, TFR2, HFE, VSIG10, ECT2, PODXL2, RALGDS, PDE2A, DNAJC12, GAD1, TMEM106B, DUSP6, GSTK1, KLHDC4, SCN1B, KRTAP2-4, AP5M1, STAG3L4, TMA16, DNAJB14, NHLRC2, AZGP1, EHHADH, AIRIM,
FAM204A, RRP15, ZCCHC10, DCTN5, PAFAH1B1, SLC25A24, TRPA1, C4BPB, BRINP1, CADM3, FRG1, CACNG4, GABRE, EDNRA, GCKR, PYHIN1, DCUN1D1, SPSB3, LIN7C, IGFBP1, WLS, BET1, OPCML, KNG1, CA11,
WSB1, F9, SF3A3, NOVA1, ZNF248

Decreased expression (178):
IQGAP1 RRP1B PRDX6 SLC7A1 LARP1 NDC1 STT3A TBC1D9B CCNG1 PCNT ELP1 ACLY IFIH1 PRMT5 XPO7 FOCAD FAU LPAR3 CANX LTA4H BECN1 UBR5 ALAD B3GNT2 TUBG1
GLUD2 HLA-E DOCK2 ZC3H4 HBS1L RPAP1 STK24 PPP2CA ME2 PTTG1IP LRRC59 KLHL21 PARD3 CSTB NFYA NPEPPS HLA-B PNOC SMG7 ANKRD10 TRIP12 TOP1 MYOF RPLP2 USP34
OSGIN1 HSPA4 NPM1 PGD XRCC5 TFDP1 SEC13 ETFA UNC119B UPF2 GFPT1 ATP10A CCKBR EIF2S3 ALDH18A1 WNK1 GYS1 SATB2 RASGRP3 YBX1 ACAA1 R3HDM1 RPL13 SLC15A3 ZNF16
TJP1 CTNNAL1 GSPT1 HUWE1 CKAP5 PPP4R3A ACP6 DAPK1 RACK1 CARD8 RAPGEF2 ZFAND5 OSBPL9 MKI67 CDKN1A CTRL CCT3 TCP1 FNDC3B CAMSAP1 GNAS PRKDC NR6A1 RRAGA COPS2
BAHD1 DEPP1 RPS14P3 MCM10 TACR3 HNRNPL UBAP2 PLS1 SMG5 ATAD2 GLRX3 MMP28 UCP3 SRP14 SEC31A RPL29 SOD1 CPAP PRDX1 PARP4 IARS1 NCAPD2 AKR1B1 CYFIP1 THRAP3
ZNF106 VPS13D PPM1D CAPRIN1 RPS8 VCP USP24 MEF2A UBA52 USP9X WDR1 MERTK RREB1 AP3B1 ADIPOR2 RPGR OSTF1 DDOST SQOR ADNP AP1S2 GPATCH8 SLC16A1 P2RY2 TCF15
ITGA6 BRPF1 METAP2 AP3D1 TEKT2 PGM1 NT5DC3 CFAP298 THEMIS2 EVL COPA FLI1 IFRD2 RAC2 E2F5 DNAAF5 HSPB1 SRM JCAD TMOD3 UBTD1 XPC MIEF1 ECPAS EHD4
MOXD1 IMPDH2 NUP188

Gene list: BRD-K89471250
